# Foreskin Lacking P130 Doxorubicin GSE128711 3

Organism: Homo sapiens
Source: Enrichr library RNAseq Automatic GEO Signatures Human
Set type: genes differentially expressed between conditions of a GEO RNA-seq study

Up-regulated or higher (250):
NEFM, GPR39, PDXP, SOCS3, POMGNT2, DYNC2I2, OLFM1, AGAP5, EBF1, ACP7, CXCL3, RP3-437C15.1, KIAA1328, TMEM158, FAM171A2, L2HGDH, GNA14, ANKRD9, CDKN2A, GLIPR1, ZDHHC12, SERPINB2, ENO2, NUP210, PINLYP,
WNT3, PROB1, LYPD5, NRGN, AKAP12, AP4M1, DNAAF19, LRRC20, PRRG4, MELTF, CLN6, ABHD8, POLE, NFKBID, SEZ6L2, CDT1, CEP250, DNER, IER3, PCSK1, IKZF3, NPIPB3, INHBA, GBA1LP, RFC2,
TUBG1, SYT5, HSD11B1, GGT5, ACKR2, RBPMS2, AP1G2, CHI3L1, ACTMAP, IL1RN, ARHGEF34P, C21orf58, C1QTNF2, PNMA2, LRRC45, PRMT2IP, C2CD4B, MCM4, CXCL2, HS3ST3A1, NSUN5, C1QL1, INO80B-WBP1, MMP3, NBPF14,
MYO19, MAP7, JOSD1, MESP1, FBLN7, IL24, WTAPP1, CHRDL1, SLC71A3P, TMEM116, E2F1, BRSK2, QRICH2, SPINDOC, IDH2, ST3GAL4, KLHL26, FOXE1, GUSB, GRIN2D, FCGBP, GPRC5C, ADCY4, TNFAIP3, UBALD2,
ATG16L2, SLC25A29, POSTN, UBAP1L, MLXIP, RNF126, CDCP1, COL15A1, ATP6V0E2, CAMK2N2, PPIF, IGFBP2, ASF1B, BCL7A, IL11, TGFA, NBPF20, THEM6, CDC42EP1, ARHGAP6, RHBDL3, RPS6KA5, ACD, AC006011.4, STC1,
RAD9A, RP11-552F3.12, ACAN, SFRP2, SERPINA9, IRAK2, FBF1, TRPC6, ZNF718, PRKCG, CXCL8, TMPRSS2, MEDAG, LAMB3, MEGF10, PHLDA1, CCNE1, SCAND2P, TP73, PTPRN, GTF2IP20, SFI1, MAPK8IP2, ADAMTS4, CGAS,
FEN1, HYAL3, CPXM1, DNASE1, RIPK4, ASRGL1, PILRB, PVR, TBC1D10B, CD7, IRF7, NOTCH4, ROBO4, PAQR4, F8A3, GNAO1, SLC7A4, BEGAIN, CSF3, TNFRSF1B, C19orf48P, SEMA3F, APEX2, ORAI1, MAN1C1,
IRX3, CICP14, TMEM51, CXCL6, CXCL1, CSF2, HLA-DPA1, SOD3, KMT5C, FNDC10, FCRLA, SHROOM1, PHACTR1, FO538757.1, RFLNA, MCM5, MPP2, CHDH, STRIP2, MYRF, H2BC26, SYT7, TMEM179, AREG, CXCL5,
DRAXIN, FCAR, CGN, FAAP20, SLC39A8, AUTS2, NPIPB4, KCNAB3, C10orf55, ZMYND19, SLC38A3, CLMB, INAFM1, CFAP251, C3, ADCK2, OSCAR, CHST11, RSPO3, ARID5A, JUN, KLHL25, RP11-307A17.2, FCRLB, EFS,
HPSE, SLC25A1P5, ST8SIA5, EMC3-AS1, SLCO3A1, IL6, SMOC1, LRRC24, PIANP, ITPKA, RIMBP3B, SLC43A3, HLA-DQA1, ANGPTL4, PMEL, CD68, ZC3H12A, DHRS13, ZSWIM5, GALNT16, BRME1, XRCC3, CEP295NL, TELO2, BEX1

Down-regulated or lower (250):
ABCD3 AC004231.7 ACP5 ADAM10 ADAMTS19 ADGRA3 ADGRG7 AKAP6 ALDH1A1 ALG8 ANKRD50 ANXA1 AOPEP ARF4 ARHGAP12 ARL15 ARL6IP5 ARMCX6 ARRDC4 ASAH1 ASB5 ASCC3 ATP10D ATP2C1 ATP7A
ATP9A B4GALT4 BBS9 BDNF BPGM CAMK1G CCNG2 CD109 CD302 CDC50A CDH2 CFH CHM CHML CHRM2 CHRM3 CITED2 CLCN3 CLINT1 COG6 COL11A1 COL12A1 COL14A1 COL1A2 COL3A1
COL8A2 COLEC12 COMP COPB2 CPED1 CPNE3 CPNE8 CPXM2 CPZ CSDE1 CTSK CUL4A CYBRD1 DAB1 DCLK2 DCN DMKN DNAH10 DNAJB14 DNAJB4 DNAJC10 DOP1A EEF1A1 EMB ENPP1
EXOC1 EXTL1 F10 F2RL2 FABP3 FAM114A2 FAP FAT4 FBLN2 FBLN5 FBXO3 FRY GABPA GALNT11 GFM1 GJA1 GLS GRAMD2B GRIA3 GSTT1 HEATR5A HGF HMCN1 HNRNPH2 HOXA13
HSD17B14 HSPA5 HTRA1 IDH1 IGFBP3 ITGA4 ITGB1 ITGB1P1 ITGBL1 JKAMP KIZ KLHL20 KLHL9 KRTAP1-5 L1CAM LAMA2 LMAN1 LOX LPCAT2 LTN1 LUM LYST MALL MASP1 MBLAC2
MBNL2 MBOAT1 MEGF6 MFAP4 MMP11 MRPS10 MT-ATP6 MT-ATP8 MT-CO1 MT-CYB MT-ND4 MT-ND4L MTATP6P1 MTCO1P12 MTND2P28 MXRA5 NAP1L3 NEO1 OLFML3 PAM PAMR1 PCDH18 PCDHB15 PCDHB16 PCDHB2
PCDHB3 PCDHGA10 PCDHGA6 PCDHGB7 PCNP PCYOX1 PDGFD PGM2 PGM5 PIGK PIK3CB PIK3IP1 PJA2 PLA2R1 PPFIBP2 PPM1H PPP3CB PPT1 PREPL PRKCI PROS1 PRRG1 PRSS23 PSMD10 PSMD5
PTCHD4 PTPRN2 PTPRQ RAB22A RB1 RBL2 RCAN2 RDH10 RECK RHOBTB3 RNASEL RNF141 RNF150 RP11-761N21.2 RPE RYK SAMD5 SCAF11 SCD SCP2 SCRN3 SEC31A SEH1L SEL1L SELENOP
SEMA3D SEMA5A SEPTIN11 SERINC1 SERPINF1 SH3BGRL SLC16A4 SLC30A5 SLC30A6 SLC35F5 SLC38A11 SLC38A4 SLC39A10 SLC39A11 SNX13 SNX4 SOCS5 SPON2 SRBD1 STXBP6 SYT1 TBCK TEF TENM3 TM2D3
TM9SF2 TM9SF3 TMEM167A TMEM167B TMEM230 TMEM87B TMX3 TPD52 TRAM1 TRHDE TSPAN13 TUBB2BP1 TWSG1 UBA3 UBL3 USP9Y UTP15 VPS50 WASHC5 WFDC1 ZMPSTE24 ZNF536 ZNF627 ZNF780A ZSCAN26

Study: GSE128711
